Organism: Homo sapiens
Source: Enrichr library LINCS L1000 Chem Pert
Set type: genes differentially expressed after treatment with a drug or compound
Resource: https://clue.io/

Up-regulated or higher (36):
ABCA5, ABCA6, ADD3, ADGB, AOX1, AP3S2, APOBR, ART1, CDH2, CDV3, CGREF1, CRISP1, CRISP3, CRK, DEFB1, DENR, DERA, DNAJC9, DSG2, EHD1, EIF1B, FZD1, HEATR1, LOXL1, LPAR2,
MVB12B, NOP14-AS1, PMM2, PRP4K, PTK2B, RAB11FIP2, RPL39L, SPP1, SYK, TRAPPC3, VPS72

Down-regulated or lower (43):
- ECPAS (Ecm29 proteasome adaptor and scaffold)
- FOXN1 (forkhead box N1)
- CSF2RA (colony stimulating factor 2 receptor subunit alpha)
- POP4 (POP4 ribonuclease P/MRP subunit)
- AKT1 (AKT serine/threonine kinase 1)
- RNMT (RNA guanine-7 methyltransferase)
- SLC5A6 (solute carrier family 5 member 6)
- CTSZ (cathepsin Z)
- MOG (myelin oligodendrocyte glycoprotein)
- NRIP1 (nuclear receptor interacting protein 1)
- CDK7 (cyclin dependent kinase 7)
- STIMATE (STIM activating enhancer)
- CDKN2D (cyclin dependent kinase inhibitor 2D)
- NUP133 (nucleoporin 133)
- ALDH7A1 (aldehyde dehydrogenase 7 family member A1)
- MAPKAPK5 (MAPK activated protein kinase 5)
- TMEM109 (transmembrane protein 109)
- DDX19A (DEAD-box helicase 19A)
- DPM3 (dolichyl-phosphate mannosyltransferase subunit 3, regulatory)
- MBD1 (methyl-CpG binding domain protein 1)
- SMARCA4 (SWI/SNF related BAF chromatin remodeling complex subunit ATPase 4)
- ABCG1 (ATP binding cassette subfamily G member 1)
- GAPDH (glyceraldehyde-3-phosphate dehydrogenase)
- RETREG2 (reticulophagy regulator family member 2)
- CPNE3 (copine 3)
- GMFB (glia maturation factor beta)
- NPPB (natriuretic peptide B)
- BCL6 (BCL6 transcription repressor)
- DBP (D-box binding PAR bZIP transcription factor)
- CSGALNACT2 (chondroitin sulfate N-acetylgalactosaminyltransferase 2)
- KIR3DL1 (killer cell immunoglobulin like receptor, three Ig domains and long cytoplasmic tail 1)
- ADAM17 (ADAM metallopeptidase domain 17)
- CTSS (cathepsin S)
- LAMP2 (lysosome associated membrane protein 2)
- COPZ2 (coat protein complex I subunit zeta 2)
- ATP6V0A1 (ATPase H+ transporting V0 subunit a1)
- OR10J1 (olfactory receptor family 10 subfamily J member 1)
- DDX28 (DEAD-box helicase 28)
- PTMA (prothymosin alpha)
- COX7C (cytochrome c oxidase subunit 7C)
- EIF3M (eukaryotic translation initiation factor 3 subunit M)
- PPP1R7 (protein phosphatase 1 regulatory subunit 7)
- KIAA0319L (KIAA0319 like)

Gene list: CPC014 SKB 24H-hy-11066-10.0
